morphine DB00295 human GSE7762 sample 3288
Homo sapiens, Enrichr library Drug Perturbations from GEO

Study: GSE7762
Set type: genes differentially expressed after treatment with a drug or compound
Resource: http://www.ncbi.nlm.nih.gov/geo/

Up-regulated or higher (306):
1110058L19RIK 2010107E04RIK 2900054C01RIK 3110035E14RIK 6330403K07RIK 9430025N12RIK A330023F24RIK A830039N20RIK A930011O12RIK ABCA2 ABHD4 ACO2 ACSBG1 ACSL3 ADCY1 ADCY2 ADCY9 ADIPOR2 AKR1A1 ALDH5A1 ALDOC APLP2 APOD ARHGAP44 ASTN1
ATP1B3 ATP5F1A ATP5F1C ATP5MK ATP6AP1 ATP6AP2 ATP6V0C ATP6V0E1 ATP6V0E2 ATP6V1A ATP6V1G2 ATXN7L3 BAIAP3 BC031181 BC094435 C030009O12RIK C1QA CALB2 CAMK1G CAMK2N2 CAPZB CCDC136 CCDC14 CCL27B CCNL1
CCNL2 CD81 CDKN1A CELSR3 CEP19 CHGB CIRBP CLDN11 CLEC2L CLIP3 CLK1 CLK4 CLU COL4A2 COL6A1 COX14 COX4I1 COXFA4 CPLX1 CRYM CTNNB1 D430019H16RIK DDX17 DEGS1 DNAJC7
DNER DSTN DYNC1I2 DYNC1LI2 DZANK1 E430016F16RIK EGLN2 ELOVL5 ENO1B EPAS1 ERDR1 FAM107A FAM168B FAM169A FHL1 FKBP5 FMNL2 FNTA FTX GAA GALNT16 GDA GDE1 GET4 GGT7
GJB6 GM1070 GM10709 GM11702 GM12481 GM12508 GM19439 GM3373 GM8225 GM9648 GNAS GNG3 GOT1 GPRASP2 GSTM5 H2BC13 HBA-A1 HBB-B1 HBB-B2 HDAC11 HNRNPA3 HPCA HPCAL1 HTRA1 IDH3G
IQSEC3 ISCA1 ISCU ITM2B ITM2C JOSD1 KCNC2 KIF5A KIFC2 LAMP1 LAMP5 LAPTM4A LAPTM4B LDHB LHFPL6 LOC100503055 LOC630855 LRRC8A LY6C1 MAGED1 MAL MAP7D2 MAT2A MCF2L MEG3
MFSD2A MGP MIAT MLC1 MOBP MRFAP1 MRPL41 MT1 MT2A MYL6 NAA60 NAP1L5 NCDN NDRG1 NDRG2 NDRG3 NDUFA7 NDUFS1 NDUFV3 NEFL NRBP2 NSG1 NTSR2 OAZ1-PS OCIAD1
PCNP PDK4 PEA15A PEBP1 PFKM PFN2 PGAM1 PGK1 PHACTR3 PHYHD1 PISD-PS1 PISD-PS3 PKIA PKM PLEKHB2 PLIN4 PNCK POLR2G POLR2M PPM1E PPP5C PRICKLE2 PRKAR1B PRPF8 PRPS1
PSAP PSAT1 PTGDS PTPRN PXDN RAB31 RAB3A RAB7A RAP1GAP RASGRF1 RBM3 RCAN2 RELL2 RERE RESP18 RNF44 ROGDI RPL13 RPL18A RPL3 RPL6 RPS14 RPS16-PS2 RPS6-PS4 RSRP1
RTN3 SARAF SCAMP1 SCG3 SCG5 SELENOP SEPTIN5 SERPINA3N SERPINE2 SETD7 SEZ6L2 SF3B1 SGK3 SIRT2 SIRT3 SLC17A7 SLC22A17 SLC25A5 SLC2A1 SLC3A2 SLC4A10 SLC6A20A SMIM3 SNAP47 SNCB
SNRPN SNURF SNX1 SPARCL1 SPHKAP SPNS2 SPOCK1 SQSTM1 SRRT SRSF5 SRSF6 STMN2 STMN4 SUCLG1 SULT1A1 SV2B SYNE1 TAGLN3 TMBIM6 TMEM130 TOLLIP TPPP3 TPRG1L TRANK1 TRNP1
TRO TSC22D1 TSC22D3 TSC22D4 TSPYL4 TTYH3 UBA1 UBC UBP1 UBR4 UBR5 UNC80 UNK UPF3B UQCRC1 USP54 VBP1 VDAC1 VPS26A VPS28 VSNL1 WDR7 WIPF3 WSB1 XPNPEP1
YWHAH ZBTB16 ZIC1 ZNF483 ZRANB2 ZSCAN26

Down-regulated or lower (294):
TMOD1, TMEM278, FBXO11, GSDME, AGO2, PCP4, NDUFB10, DUSP14, SELENOW, CALR, BEX1, BTF3, KCTD1, GM3150, STARD10, ARPC2, RPL35A, ANKRD63, CADM4, NR1I4, UGT8A, QDPR, RPL17-PS10, ATP5PB, LZTS3,
ARHGDIA, RPS8, P2RY12, TMEM158, GRM4, LRTM2, SELENOK, TUBB3, DCLK3, C430002N11RIK, GPRIN3, GM5805, TMCC3, GPR37, ACTB, 3110039C02RIK, 8430408G22RIK, TUBA1A, FRRS1L, PJA2, RPLP1, STK32C, BSG, TMA7, FABP7,
MINK1, DTX3, RPL27, SH3BGRL3, BCL11B, 9530004M16RIK, PFN1, LOC100503721, JUNB, RGMA, AP2A1, GM19313, TSPAN13, RTN1, COX6B1, ST8SIA3, JUND, MT3, 6330415B21RIK, WASF1, RPS28, NACA, CAMK2B, HSD3B3, GM4076,
NPTN, PPP3CA, AGFG2, FBXL16, MBOAT2, CDH2, PLP1, RPL39-PS, TLE5, GPM6B, RPS19, APLP1, GM6788, GPR88, MYO18A, PRKCH, 5031426D15RIK, PPP1CA, ATP1A3, RPL11, NGEF, RPS10, TUBA3B, ERO1A, HSPA5,
EIF1, LRRC4C, PDE10A, RPS24, RPL14, HEXB, RPL13A, PENK, GM6402, RPL35, KCNJ4, PDP1, GNA11, LOC100505062, GRM3, BANF1, RPS21, PAQR4, RPL5, CACNG4, GM10221, LRRC4B, RPS18, RPL19, RGS7BP,
H2AZ1, CDK5R1, GLRB, LRRC19, ATP5PD, NDUFA1, PTMS, TOMM6, EEF1A1, UBL7, SLC35D3, DBP, SYNPR, MAN1A, 9930031P18RIK, MN1, PUM2, DMTN, RPS27A, DUSP26, MAP1LC3A, EIF4A2, RPL31-PS12, AY036118, IMP4,
ARHGAP32, ADORA2A, CACHD1, SLC39A7, UPK2, RASD2, RPL27A, GABRA4, RXRG, KCTD12, UQCRC2, GM13826, PRKAR2B, ID4, C230057M02RIK, NDUFC1, RPL36A, TOMM7, SYNDIG1L, GM19579, DRD1, NDRG4, GNG5, TUBB4A, GNAZ,
GPR6, RPS27RT, GNG7, AFG1L, MED16, FARP1, TESC, TSPYL1, SNRPF, CNBP, OSBPL8, NCOA1, CHST1, PBX3, RPL34, GM10269, FABP5, PDIA3, CHCHD2, AKAP5, HSP90B1, SNRPE, WFIKKN1, LOC100048552, CTRB1,
FOXG1, ARL3, GLYR1, CFL1, LOC100504784, TTR, RPS20, LRP12, TMSB10, LRRTM2, GM12191, RPS11, LOC100044627, KLHL9, GABRD, MPP2, FKBP2, PDE1B, RABAC1, CMTM5, RPL32, RUFY3, MAP7D1, DRD2, NRGN,
FBXW5, ARID1B, CALM1, NDUFS5, MAPT, ENPP2, GM10260, ATP5F1E, SPTBN4, EEF1B2, 2610319H10RIK, HSPA8, LONRF1, OGDH, PSMC5, 3000002C10RIK, ATP5MF, RAB5C, RPS29, SKI, CSF2RB, GABRB2, STRIP2, HCN2, KLF16,
9430020K01RIK, PCP4L1, NDUFB6, BRSK1, SEPHS2, GAPDH, C330006P03RIK, CYGB, PRKCE, EP300, RHOB, PPP1CB, RNF145, TMEM234, KCND2, ELMOD1, CKB, SMAD4, HRAS, RPS7, LMO4, DLGAP3, RARB, PLTP, GM10268,
RPS23, GM10335, RPS12, SPOP, BASP1, PHYHIP, FNBP1L, NDUFA5, AP2M1, ALDOA, FOXP1, ARID1A, AMER2, DDN, 1200007C13RIK, ADAM21, RPL17, FAU, SNHG8
